# Significance Pentraxin Ptx3 Covid-19 GSE160351 1

Organism: Homo sapiens
Source: Enrichr library RNAseq Automatic GEO Signatures Human
Set type: genes differentially expressed between conditions of a GEO RNA-seq study

Up-regulated or higher (250):
OVCA2, C19orf38, RBM38, TUBA1A, ALYREF, ITPRIP, MAFB, S100A8, NFIL3, RHOG, GABARAPL1, CD63, DUSP6, IRF2BPL, SNRPC, IRAK1, MUC16, ATF3, NXT1, RGCC, CDC42EP4, C5AR1, NDUFB9, ITGA2B, PPEF2,
ZBTB43, ATP6V1F, ZFP36, KLHL15, PRELID1, ARHGDIA, PIM3, NDUFS5, KLF4, CCDC85B, SERTAD2, AKIRIN2, EMP3, CBX6, UQCR11, HBEGF, RP11-12A20.6, SNRPB, JMJD6, MAFF, NKG7, BCL7B, GNB2, ZNF787, POMP,
GPX1, MIDN, NRN1, NRXN1, CH507-42P11.8, SLC2A3, PRXL2C, GNA15, SDC4, BHLHE40, RNF139, PPP1R2, STX1A, HDIP1, IGHVII-30-43, MARCO, KLF11, UBE2J1, EAF1, SRRM4, ATP5MJ, NAMPT, TAMALIN, COX6C, PFKFB3,
BAG3, IFITM2, RFLNB, SZRD1, TUBA1C, USP17L11, H1-2, EIF6, PPDPF, ITGB3, SUMO3, SLC25A25, EIF1, ATF4, PCSK5, TWF1, LGR6, ID1, NR1D1, ATP6V0B, RPS2P5, CSMD2, CD82, CSRNP1, PCLO,
COX6A1, BCL2A1, ANK2, ADM, EML2, CDKN2D, ARF1, ARL8A, COX5B, EGR1, RNF11, SMAD7, ICAM1, NDUFA13, R3HDM4, HYDIN, RPS26, OTUD1, POLR2J, CLIC1, UBALD2, SERTAD3, EHD1, FAU, SMIM3,
CHCHD2, SH3BGRL3, H4C11, G0S2, PLIN2, SOCS3, B4GALT1, ZC3H12A, H2AC20, DUSP1, TP53INP2, PPP1R15A, MTCH1, ARL4A, NET1, NINJ1, PSMD8, MAPK6, SRGN, MAP1LC3B, ELOB, FOXD4L5, PTGER2, MYADM, DDIT3,
NDUFB7, ZNF598, TUBB4B, SF3B5, CCL5, H2BC12L, S100A4, NECTIN2, SYTL2, FOSB, S100A9, ELL, LDLR, MCL1, TMSB4X, COX7B, PPBP, SLC4A5, UPP1, GAPDH, H1-3, SPHK1, EFHD2, THRA, GRPEL1,
CNN2, IFFO2, GYPC, RAB5IF, RAB5C, FCGR1A, BCL3, SLC10A3, ATP6V0C, MAP3K8, KDELR1, ROBO2, ANKRD30BL, SBDS, GABARAP, RIMBP3C, JUNB, PPIF, COX8A, KLF6, JUND, TSPO, IDI1, SCO2, CCDC71L,
GNG5, H1-4, RPS16, CDKN1A, NFKBIA, GADD45B, HMGA1, S100A6, RUNX3, MAD2L2, NDUFA6, FSCN1, DBI, BLOC1S1, H2BC4, SNX18P3, PLP2, BCL6, IER2, TLE3, SEC61G, SRF, VASP, EMP1, SELENOW,
CARD19, INMT, RELN, MAPKAPK2, SLC7A5, PI4K2A, CLU, ANKRD28, KLF10, RELB, H2AC21, ZYX, ARPC5L, CXCL8, CFL1, FAM20C, ID2, PIM1, MAP1S, YWHAQ, PLK3, LGALS3, ROCK1P1, PLIN3, TRIB1

Down-regulated or lower (250):
AASDH ABCA1 AC013264.1 AGGF1 AGPAT4 AHSA2P AKAP9 ALG13 ANKRD44 ANKRD50 ANKZF1 AP000769.1 APPL2 ARHGAP25 ATAD2B ATG16L2 ATG2B ATM ATR ATRX BAZ2B BRD8 BRWD1 BTN2A2 BTN3A3
C2CD5 CACNA2D3 CARD8 CC2D2A CDK5RAP3 CEP295 CEPT1 CH17-472G23.4 CKAP5 CLEC1B CMKLR1 CMTR2 CNNM2 CNTRL CREB1 CREBZF CRYBG3 CWC22 CWF19L2 CYSLTR2 DAPP1 DCAF8 DDX10P1 DDX17 DDX23
DIP2A DMTF1 DMXL2 DOP1A DST EIF5B ELP1 EPM2AIP1 ERCC5 ERICH1 EXOC1 FAM111A FAM120B FAM13A FAM156A FBXO30 FBXO38 FRY FRYL GAB1 GABBR1 GANC GBP3 GIGYF2 GIMAP4
GIMAP7 GIMAP8 GOLGA4 GOLGB1 GON4L GOPC GPD2 GPR18 GSAP GVINP1 HEATR5B HERC1 HERC2P2 HERC4 HSPA1A HSPH1 IFI16 INSYN2B IRF4 IWS1 KDM4A KDM5A KHDC4 KMT2C KRIT1
LCORL LEO1 LPIN2 LYST MAP3K4 MAP3K5 MAPK14 MAT2A MDN1 MFAP1 MLKL MON2 MPHOSPH8 MRFAP1L1 MS4A14 MS4A7 NAGK NBPF10 NBPF12 NBPF15 NBPF8 NBPF9 NCOA5 NHS NIPBL
NKTR NLRC4 NOL8 NOTCH2NLA NPIPB3 NPIPB4 NPIPB5 NR2C2 NUP160 NUP50 OBI1 OGA OGT PARP14 PCNT PDCD4 PHF20L1 PHF3 PHIP PIK3R4 PKN2 POLG2 PPFIBP2 PPP1R10 PPP1R12A
PPWD1 PRPF38B RAB11FIP1P1 RALGAPB RAPGEF6 RASA1 RBM26 RBM5 RBM6 RELCH RESF1 REV3L RIF1 RIGI RNF34 RNPC3 RP11-1264N5.1 RP11-231C14.4 RP11-274B21.1 RP11-458D21.5 RP11-631M6.2 RPE RPL3P6 RSBN1L RSRP1
SACM1L SAMD9L SART3 SCYL3 SENP7 SETX SGMS2 SHPRH SLC15A2 SLC22A15 SLC5A3 SMG1 SMG1P1 SMG1P3 SMG1P5 SNAPC3 SNX13 SOS1 SPG11 SPOP SRBD1 STARD5 STK38 STK38L STX7
TAF1 THADA THOC2 THTPA TLDC2 TMEM131L TNFSF10 TNRC18P1 TNRC6A TRAF3IP3 TRANK1 TRIM21 TRIM33 TRIP11 TRMT13 TRMT1L UBR1 UBR2 UBR3 UBR5 UFL1 UHRF2 USO1 USP24 UTP14C
UTRN VPS8 WASHC4 WDFY2 WSB1 XPC YES1P1 YTHDC2 ZBTB37 ZBTB40 ZC3H13 ZEB2 ZFP62 ZMYM6 ZNF117 ZNF160 ZNF217 ZNF322 ZNF33A ZNF41 ZNF518A ZNF721 ZNF740 ZNF770 ZNF780B

Study: GSE160351
